Organism: Homo sapiens
Source: Enrichr library L1000 Kinase and GPCR Perturbations
Set type: genes differentially expressed after knockdown, knockout, mutation or overexpression of the named gene
Resource: https://clue.io/

Up-regulated or higher (300):
AAMDC, ACBD4, ADAM2, ADH1A, ADK, AKAP3, ALX4, ANKFY1, AQP4, ARHGEF17, ATG5, ATG9A, ATP12A, ATRX, AVPR1A, AVPR1B, AVPR2, BAX, BCAR3, BCL2, BCL9, BEGAIN, BLK, BORA, C10orf95,
C1orf50, CACNG1, CAD, CASP1, CCDC186, CCDC40, CCIN, CCR8, CDX1, CEACAM5, CEBPD, CENPA, CEP152, CEP164, CGGBP1, CMKLR2, CNIH1, CNNM1, COA7, COX10, COX7A1, CRNKL1, CRYM, CTIF, CWC25,
DCAF4, DEF6, DGKQ, DNAAF1, DNAH9, DNAJA2, DNM2, DOCK6, DPY19L2P2, DRD2, DRICH1, DROSHA, DSP, DTNA, DYM, DYRK3, EDN2, EFL1, EIF2AK1, EIF2B4, EIF3A, EIF4G2, EPB41L5, EPHB3, EWSR1,
F7, FAM193A, FAM50B, FAP, FBXO22, FCGBP, FCGR1A, FER, FH, FLJ13224, FLJ20712, FLJ21369, FOSB, FOXB1, G6PC2, GABARAPL3, GABPA, GABRG2, GDNF, GGA3, GGPS1, GLP2R, GNAL, GPR12, GPR161,
GPR68, GPT, GREB1L, GRIN2A, GRIN2C, GSTZ1, GTF3C4, GVINP1, H6PD, HERC4, HLA-DMA, HMMR, HNF4A, HRH3, HSD17B14, HSPA2, IFT38, IFT56, IGSF9B, IKZF4, IL5RA, ILF3, INCENP, INE1, IREB2,
ITFG2, ITGA9, ITPK1, JAK3, KANSL3, KCNIP2, KIAA0509, KIDINS220, KIF1C, KLF17P1, KMT2D, KREMEN2, KRT38, LINC03124, LMTK2, LOC100130741, LOC100131532, LOC100287590, LOC100294145, LOC220077, LOC647070, LRRC1, LRRC36, LRRN2, LSS,
LZTS1, MAP3K13, MAP3K14, MBTPS1, MOK, MORF4L1, MRNIP, MRPS14, MRPS2, MUC3B, MUM1, MUSK, MYCNOS, MYEF2, NADK, NCOA2, NCSTN, NDUFAF7, NEURL1, NEUROD4, NEUROG1, NFYC, NIPBL, NPHS2, NRDE2,
NRF1, NRIP2, NRP2, NUDT13, NXT2, OR3A2, OSBPL7, OXCT1, OXSR1, PAK1, PAPOLA, PCID2, PCNX1, PDAP1, PDCD1, PDGFRB, PDK2, PDS5A, PECAM1, PEX1, PFKFB2, PGK2, PGP, PHKA2, PIN1P1,
PJA1, PLCH1, PLCH2, PLEKHJ1, PLXDC1, PML, POLR2E, POLRMT, POTEKP, PPARA, PPIAL4A, PPIEL, PPIL2, PPM1F, PRDM12, PRM1, PSD4, PTBP3, PTPN21, PTPN7, PTPN9, PVT1, RAB40AL, RELA, REM1,
RFC2, RFPL2, RIN3, RPL39L, RRAS, RXFP3, SAMD9, SBNO2, SCAMP3, SCN2B, SCYL2, SENP3, SERBP1, SHH, SIGLEC9, SIGMAR1, SIK3, SLC12A4, SLC15A1, SLC1A4, SLC25A40, SLC3A2, SLC49A3, SLC8A1, SLC8B1,
SPACA1, SPATA1, SPI1, SRI, ST8SIA5, STARD8, STEAP4, STUM, SUSD5, SYF2, SYNC, TAOK2, TBX1, TCP10L, TECR, TNFRSF1A, TNFRSF1B, TNXB, TOR3A, TP53, TRIM29, TRIM3, TTC39A, TTLL4, TUBGCP3,
TUSC3, UBP1, UBXN6, USP6NL, VIPAS39, VTN, WNK1, WNT6, WWC1, XYLT2, ZBTB18, ZC3H14, ZFAND3, ZFP36L2, ZFP64, ZFTRAF1, ZFX, ZG16, ZMAT5, ZNF174, ZNF221, ZNF419, ZNF512B, ZNF669, ZSWIM1

Down-regulated or lower (300):
AATF, ABCA4, ABCC10, ABCG5, ABT1, ACAT1, ACTG1, ACVR1B, ADGRG6, AFF4, AGPAT3, ANAPC1, ANKEF1, ANKRD26, ARHGEF16, ARHGEF6, ARID1A, ARK2N, ARMCX4, ASIC3, ASMT, ATP5MG, AZU1, BARX1, BMP8A,
BMX, BPY2, BTNL2, C10orf88, C14ORF56, CA5A, CAMK2B, CCDC68, CCNT2, CD33, CD52, CDC34, CDK13, CEBPB, CENPC, CETN1, CLDN14, CLEC1A, CLPS, CMA1, COA3, COASY, CRHR1, CRYZ, CSRP1,
CSTA, CYLC1, CYLD, CYP2C19, DCC, DDAH1, DDX47, DENND1B, DENND6B, DGAT1, DHX29, DKFZP434A062, DKFZP586I1420, DLGAP1, DNAJB14, DNAJC8, DNMT1, DOC2A, DPF1, DRP2, DTNB, DUSP13B, DVL3, EDRF1, EED,
EGLN3, ELF2, EMILIN2, ENDOD1, EPAS1, ERCC3, EXO5, FABP2, FAM234B, FHL2, FNTA, FOXN1, G3BP2, GAL, GCHFR, GCKR, GCM1, GFER, GJA9, GLI2, GLMN, GLRA1, GNS, GOLGA1, GPAA1,
GPATCH4, GPR137B, GPR32, GPR63, GPR87, GTF2H2B, GTF3C2, HGF, HMGB1, HNRNPK, HOXB8, HOXD13, IER3, IL7, INTS7, IPPK, IRAK4, IST1, ITPKA, IVD, JAK1, KCMF1, KCNQ3, KDM4A, KDM4D,
KDM7A, KIAA0408, KIR2DL2, KIR2DL5A, KIR2DS4, KIR2DS5, KISS1, KLHDC4, KLHL18, KLHL25, KMT2A, KNTC1, KRT18, KRT37, KRT7, KRT83, LEFTY2, LOC100129361, LOC282997, LOC441601, LSM3, LUZP4, LYZ, LZTS3, MAB21L4,
MAFF, MAGEC3, MAIP1, MAP3K4, MAPK13, MAPK1IP1L, MAS1, MASP1, MCTP1, MECR, MGAT3, MICU1, MIER2, MLH1, MLLT1, MRPS16, MT4, MTA1, MTUS2, MUC8, MYCN, MYNN, MYO10, NBR1, NDUFA7,
NET1, NPBWR2, NPFF, NPTX2, NPTXR, NRXN3, NTN1, NTSR1, NUDT7, NUP54, NUP88, OBSCN, ODAD2, OLA1, OR7C2, PANK2, PARP16, PCBP2, PCCB, PDCD11, PDGFB, PES1, PEX3, PGAM1, PGAM2,
PGAP4, PHF20L1, PIKFYVE, PKNOX2, PLEKHA6, PLEKHG6, PLOD2, POLR1HASP, POLR2I, PPM1A, PPP6C, PRMT2, PROSER1, PSMD14, PSMD2, PTGDR, PTGER1, PTGS2, PXN, RAB30, RAB3GAP2, RABL6, RBM12B-AS1, RBMXL2, RFWD3,
RGCC, RGN, RND3, RNF170, RNF185, RNH1, RPL23A, RPL27, RPL5, RPLP0, RPS23, RPS27, RRP12, RUFY3, SDHB, SECISBP2, SERPINE1, SFSWAP, SLC25A10, SLC30A4, SLC35F2, SLC3A1, SLC5A4, SMARCA4, SMUG1,
SNTG2, SNX13, SOCS7, SPACA9, SREK1, SRPX2, SS18, STAMBP, STX3, TACR3, TAS2R7, TEF, TFAP2B, THRB, THTPA, THUMPD2, TIMP1, TMED1, TMEM185B, TMEM53, TMPRSS2, TNK2, TNP2, TP53I11, TPT1,
TRAK2, TRAM2, TRAPPC14, TRIM33, TRMO, TRPC2, TTC31, TUBA3C, UBAP2L, UBE2A, UBN1, UTP18, UTP25, VIM, VPS33B, XPA, XRCC6, YARS2, ZBP1, ZBTB39, ZNF197, ZNF257, ZNF318, ZNF35, ZNF391

Gene set: TP53RK knockdown 96h HCC515
